Gene set: CRCGN014_HEPG2_3H:B14
Species: Homo sapiens
Database: Harmonizome dataset Carcinogenome Chemical Perturbation Carcinogenicity Signatures
Description: phenformin 39.8 um perturbation at 3 h in HEPG2 (Carcinogenome)
Set type: small molecule perturbation
Association: gene-small molecule perturbation associations by differential expression of gene following small molecule perturbation
Measurement: gene expression by L1000 assay

Increased expression (33):
GSTZ1 EGR1 SCRN1 CNPY3 CLPX IER3 SYNE2 DYNLT3 PNKP MYC PRR15L AMDHD2 ZFP36 RPL39L CCP110 ABHD4 KIFBP CYCS CHN1 TRIB1 ADO PHKA1 UBQLN2 PLSCR1 TBP
APIP DDX10 BCL10 TEX10 GNAI1 ABTB2 SLC19A2 KLHL21

Decreased expression (39):
FASTKD5 LDHD CCNB1 HSD17B11 IDH1 ACAA1 GNAS NT5DC2 PPP2R5E SLC35F2 DNM1L FAIM CNDP2 NRIP1 LOC124907782 CASP7 MAPK13 PSRC1 KDM3A GRWD1 HAT1 MRPS2 YTHDF1 HSPB1 VAT1
TXNL4B SP140L HMOX1 SCNN1B H2AZ1 KHDC4 NVL CGRRF1 HSPA8 PECR ZMIZ1 ABCB6 EPHA5 ZNF586
